# BRD-K64215924

Organism: Homo sapiens
Source: Harmonizome dataset LINCS L1000 CMAP Chemical Perturbation Consensus Signatures
Set type: small molecule perturbation
Association: gene-small molecule associations by differential expression of gene following small molecule perturbation
Measurement: gene expression by L1000 assay

Increased expression (225):
MEST, MUC6, TBCB, PARL, PTPN7, CARTPT, AKIP1, MYO15A, HSPB6, CR2, TIMP1, SLFN12, PVR, B4GAT1, SASH3, FIBP, RHCG, SMARCD3, BCAS4, MDFI, CCDC68, LTB, ATPAF2, ZNF35, DDX47,
EVI2A, RPS6KA4, FAM32A, GSTA4, SERPINB2, SIPA1, SCNN1G, TNFSF18, WDR70, RBMS3, BCKDHA, KAT5, TNNT1, DDX39A, MTSS1, LYRM4, RNASE6, PLEKHO1, RGN, GABRA1, USP14, FSHB, ST3GAL4, NUDT15, IFITM3,
PSMB6, CCL20, EPHA1, NDUFB5, ETFB, GH1, MECR, HNMT, GPSM3, PRL, TES, USF2, GPX1, ADH1A, GTF2H4, DNAJC24, FUZ, GNAO1, ERO1A, GADD45G, CD82, NXT1, ZFP36, ZNF614, UQCC1,
CD22, GZMM, BCL6, TRMT1, RHOH, SPRR2B, RYK, DCPS, CADM3, B4GALT7, IER3, CHRD, CDK14, AIP, YWHAE, SAMSN1, SPARCL1, APBB1IP, AGT, MSRB2, MRPS27, PPFIA4, KLK15, PLPP3, DNASE2,
SLC4A7, TMPRSS11D, CBLC, SARS2, PRKAG2, DPH5, RGS3, COX7A1, CST8, AOX1, TAAR3P, PAX1, ZNF576, AVPR1A, TINF2, GHRHR, LST1, ADA, FCER2, LIPF, UCP1, EMC6, ACAP1, IRF8, PITX1,
ADH7, HOXB3, CSH1, PPP2R1A, ADH1C, ABT1, CXCR6, EIF2B5, NDRG2, NIP7, EIF3I, SPRR3, P2RX7, GH2, EPHB3, ATF6, UXT, FUT1, RASA3, PRKCD, BABAM1, VASP, SPRR1A, CD69, MAPK9,
MYNN, FUT2, CSF2RA, PLA2G3, DNAJB5, CFHR2, ZNF136, LMTK2, DDAH2, BHMT2, TSPAN32, GALNT8, ATP4A, PRKY, ADRA2B, MRPL11, ATG7, PDPR, PFDN5, RENBP, CCL24, FCMR, PEA15, ACTR1B, ARMC6,
LCN2, RIPK4, RAC3, CYP2A13, NOTCH1, RPA2, MYBPC3, LAT2, IRF9, MRAS, ULBP1, COMMD8, TBC1D9, TFDP3, SIX3, DDX3Y, TRIM31, PCDHGA10, MAPRE3, SV2A, VTN, TNFRSF9, ZNF428, SELL, PLA2G4C,
FBXL2, MLXIPL, SZRD1, ICAM3, CIAO2B, CRYAB, IL10RB, MAGEH1, PAFAH1B1, ERN1, ETHE1, BANF1, TLR6, DSG3, ZNF76, HPX, NFKBIA, FPGS, RFC2, SYT2, WSB1, ZNF415, BEND5, PAFAH1B3, MIS18A

Decreased expression (243):
SMG7, MTM1, MBD1, USP12P1, THOC2, EOLA1, EOLA2, EPRS1, DHRS2, ACSL6, ZNF510, SMC1A, TMEM164, GARRE1, TRIP12, PPP4R4, USP53, SLC12A1, STEEP1, TESK2, BCAP31, FOXJ3, LARGE1, CTRL, PIP4K2C,
DEPDC1B, SEC31A, XPNPEP1, MAFG, EIF5B, AGO2, DDX42, USP6NL, PRRC2C, UQCRH, CTPS2, GREB1, PIAS1, AREL1, SYNCRIP, ZCCHC2, ANGEL1, MYO5C, MED14, AFF1, DCLK2, SLC35A2, USP4, PIGG, MECP2,
HK1, GRIK4, PRPF3, SLC20A1, H2BC21, FSCN1, HACD2, CRYBG3, MCM3AP, TOMM34, HHLA2, CRYBG1, LETM1, SECISBP2, DDRGK1, IL13RA1, SMARCA2, ACSL3, MBNL1, GABRA5, TLE6, CHML, DKC1, WAPL, UBAP2,
GLB1L2, DGCR5, SH3BP5, COBL, CNOT4, EBLN2, REEP4, EP300, CNOT1, YBX1, TEX261, NKX2-1, USP9X, PABPC3, NF2, MYO7B, TIMM17B, OTUD4, TXLNG, SCAF4, RAPGEF2, PDHA1, KCTD9, USP7, VCL,
PARP12, NAAA, PIGZ, RANBP6, PDPK1, CACNA1I, ATG2B, POU2F1, CDK2, RBBP6, SLC30A1, G3BP1, MAP4K3, GNRH1, NCAPD3, IRAK1, CBLL1, AQP2, POLR2B, PRDX6, MMP2, MVB12B, ARHGAP32, IDS, AQR,
SEMA3G, CPSF6, MAP4K4, TRAM2, UPF3B, MMP28, NPY1R, ZNF711, IDE, CNDP2, ALPG, MIEF1, GABRA2, REPS1, SQOR, ANK3, LRP1B, TLE4, IL2RG, ELOVL2, MTIF2, MAN2A2, WDTC1, UBE3A, UMOD,
H2AJ, PPM1B, PHF20L1, ACAD8, CUL3, PSME4, ARFGEF1, STAT1, SMIM14, ARIH1, SLC5A6, ARHGAP17, FA2H, IQGAP1, VDAC2, PSIP1, FAM222B, UPF2, UBA1, DHRS11, STAU1, COASY, PRELP, HSD3B1, DENND5B,
NPY5R, JADE1, MROH7, CFAP44, ADAR, AP3S2, FMR1, ZC3HAV1, IGHMBP2, CLIC5, LINS1, PGRMC2, TPR, AOC2, HERC4, SPTLC3, SMOX, ELF4, OR11A1, RSAD2, FAM111A, PPM1D, KCNMB4, USP32, OSBPL9,
NOL4, EBNA1BP2, CHN2, ACAA1, BRCA2, CSNK2A1, SPAST, DDX46, RCOR1, PAIP2B, NOTCH2NLA, MERTK, ECPAS, AACS, SGCG, HDC, TMEM109, STC1, RPL23AP32, SLC16A10, SLC27A2, POLA1, CDK5RAP1, TUG1, GSPT1,
PHLPP2, SLC68A1, ATRX, TTLL5, RASA4, ZFC3H1, NKTR, SECISBP2L, TAL1, FNBP1L, BTBD18, DMTF1, JADE3, KCNK1, MAD2L1BP, BTAF1, NIBAN1, BCL2L13
